CRCGN008_HEPG2_24H:M15
Homo sapiens, Harmonizome dataset Carcinogenome Chemical Perturbation Carcinogenicity Signatures

2-(chloromethyl)pyridine.hcl 9.85 um perturbation at 24 h in HEPG2 (Carcinogenome)

Set type: small molecule perturbation
Association: gene-small molecule perturbation associations by differential expression of gene following small molecule perturbation
Measurement: gene expression by L1000 assay

Increased expression (77):
ZNF589, GPATCH8, INPP4B, CBR3, DNMT3A, P4HTM, STK10, C2CD2, PRR15L, JADE2, SLC27A3, CIAO3, RPL39L, STIMATE, PIH1D1, PEX11A, CHN1, CD40, TXNL4B, NOSIP, MAP3K4, EZH2, EGF, EVL, CDPF1,
ACTL6A, TGFBR2, ACP6, XPNPEP1, TBCCD1, FOS, SMYD5, MRNIP, DCUN1D4, RPA3, CXCL6, CFAP20, FARP2, IST1, WDTC1, SMARCD2, GRWD1, CTCF, PRMT1, EIF2B5, POMGNT1, MCUR1, ABCA6, CORO2B, PLAT,
ATP6V0C, TYW1, BTG3, PER1, SDC3, S100B, STEAP1, SLC6A14, POLR3E, PDE6D, DCBLD2, ABCA5, DNAJA2, BCS1L, ATP1A4, LZTS3, PARL, CXCL5, DHX8, ZNF580, ANXA1, SEMA3A, GGNBP2, DDX10, YJU2B,
G0S2, PLA2G2D

Decreased expression (66):
- TM9SF3 (transmembrane 9 superfamily member 3)
- SLC7A5 (solute carrier family 7 member 5)
- WASHC4 (WASH complex subunit 4)
- UGDH (UDP-glucose 6-dehydrogenase)
- DNTTIP2 (deoxynucleotidyltransferase terminal interacting protein 2)
- NT5DC2 (5'-nucleotidase domain containing 2)
- C2CD5 (C2 calcium dependent domain containing 5)
- NRIP1 (nuclear receptor interacting protein 1)
- ABCB6 (ATP binding cassette subfamily B member 6 (LAN blood group))
- CDC20 (cell division cycle 20)
- LDHD (lactate dehydrogenase D)
- FGFR4 (fibroblast growth factor receptor 4)
- HLA-DMA (major histocompatibility complex, class II, DM alpha)
- CCNB2 (cyclin B2)
- BLCAP (BLCAP apoptosis inducing factor)
- OXA1L (OXA1L mitochondrial inner membrane insertase)
- ATP6V1D (ATPase H+ transporting V1 subunit D)
- HSPA8 (heat shock protein family A (Hsp70) member 8)
- HMGCS1 (3-hydroxy-3-methylglutaryl-CoA synthase 1)
- SLC18A2 (solute carrier family 18 member A2)
- CARTPT (CART prepropeptide)
- HSPB3 (heat shock protein family B (small) member 3)
- HMG20B (high mobility group 20B)
- CASP7 (caspase 7)
- GATA6 (GATA binding protein 6)
- ZNF74 (zinc finger protein 74)
- SLC36A1 (solute carrier family 36 member 1)
- ATXN7L1 (ataxin 7 like 1)
- GALNT11 (polypeptide N-acetylgalactosaminyltransferase 11)
- ACTC1 (actin alpha cardiac muscle 1)
- ACTA1 (actin alpha 1, skeletal muscle)
- PLA2G15 (phospholipase A2 group XV)
- TNNI1 (troponin I1, slow skeletal type)
- CASP3 (caspase 3)
- SNAP25 (synaptosome associated protein 25)
- CAMK1 (calcium/calmodulin dependent protein kinase I)
- PRKAA1 (protein kinase AMP-activated catalytic subunit alpha 1)
- EFR3A (EFR3 homolog A)
- BUB1B (BUB1 mitotic checkpoint serine/threonine kinase B)
- RBM34 (RNA binding motif protein 34)
- CMAS (cytidine monophosphate N-acetylneuraminic acid synthetase)
- GRAMD4 (GRAM domain containing 4)
- ADAM9 (ADAM metallopeptidase domain 9)
- CCR9 (C-C motif chemokine receptor 9)
- KLHL41 (kelch like family member 41)
- ZWILCH (zwilch kinetochore protein)
- HSPB8 (heat shock protein family B (small) member 8)
- TH (tyrosine hydroxylase)
- MYH3 (myosin heavy chain 3)
- WDR70 (WD repeat domain 70)
- IDH1 (isocitrate dehydrogenase (NADP(+)) 1)
- DDX3Y (DEAD-box helicase 3 Y-linked)
- VDAC3 (voltage dependent anion channel 3)
- ENDOG (endonuclease G)
- RBM47 (RNA binding motif protein 47)
- MYL4 (myosin light chain 4)
- ZW10 (zw10 kinetochore protein)
- NSG2 (neuronal vesicle trafficking associated 2)
- SH3YL1 (SH3 and SYLF domain containing 1)
- RXRA (retinoid X receptor alpha)
- CAPN9 (calpain 9)
- MYL1 (myosin light chain 1)
- ZNF638 (zinc finger protein 638)
- TENT4A (terminal nucleotidyltransferase 4A)
- PAIP1 (poly(A) binding protein interacting protein 1)
- ADCYAP1 (adenylate cyclase activating polypeptide 1)
